# PHF19

Organism: Homo sapiens
Source: Harmonizome dataset CM4AI KOLF21J CRISPRi Gene Perturbation Atlas
Set type: gene perturbation
Association: gene-gene perturbation associations by differential expression of gene A following perturbation of gene B
Measurement: gene expression by RNA-seq

PHD finger protein 19.  (NCBI Entrez Gene Database, 26147)

Increased expression (256):
CRB1 C8orf48 SGPP2 CXorf66 CXorf65 ELSPBP1 LRRC52 SLC16A8 NPSR1 FETUB FOLR3 TNFSF15 GRXCR2 PNMA5 CEACAM5 GFRA3 PCDHB8 SPI1 FOXA2 SLC35G5 TNNI2 GPR151 OR2B6 OSGIN1 SIGLEC6
TNFSF18 HBB ROPN1L CRYGN BHMT2 MPL MPO GALR3 CHRNB2 SPATS1 IL18R1 RIMBP3C SHE LGI1 TNFSF10 SHCBP1L GPR26 TAL2 CLDN14 PCDH8 ST6GALNAC2 C9orf152 NLRP10 CELA1 GAD2
TAS1R1 MYH13 NPNT OR2AT4 FAM78A UTP23 IRF7 VIT TUBA3D PCDHB11 COXFA4L2 TMEM265 KLRF1 C1QL3 VCX3A BARX2 CNTFR CELA2A S100P GJD2 PIWIL3 TBX10 FAM186A ZNF257 KLHL33
CAPN14 SRMS PARP3 DNAJC5B MED22 ZNF503 ACSL5 PI16 N4BP3 CD14 SLC2A2 KLRC1 CD5 UPK3B ACOT1 OR2A5 PLCXD3 SLC22A14 TSSK4 SRSF8 SRPX2 OR5P2 OR5P3 LAPTM5 AKR1C2
SLC10A5 CCL25 SLC32A1 WFDC1 APOC2 CLEC4D CGB2 EZHIP VWA7 H4C14 COL17A1 PATE4 KLF9 CDHR4 CFAP157 OPRK1 CSTA ADGRA2 CTAG1A KCNS2 BTNL2 BTNL3 ARR3 NFILZ L3MBTL3
PROK1 NOTCH2NLB TSPAN19 TBC1D3I EPCIP ARHGAP44 LAMB4 MEPE GBX1 ZPBP PDK4 CIMAP1B SEL1L2 FBXL22 MUC7 SAMD5 PRR35 KCNV1 SPEF1 AGAP2 SIGLEC11 LOC124903372 PRSS33 COL6A5 DIPK2B
RPA2 PRAP1 DCAF8L2 ADGRF5 PIK3C2G FGF9 CDCP2 GPRC5D ANGPTL8 C4BPA AQP10 FGF10 KCNJ15 ADM5 SOST FAM161B MT1E LHX6 CBLIF PRSS55 ERAP2 RUFY4 CCN5 PTGDR GUCY1A1
SMIM38 NRROS IL40 PLD6 RPH3A DCAF10 ARSF OR1L8 TSR2 NPY1R URB2 TRIM68 ADGRG5 CENPP NT5DC4 SULT1A3 PXDC1 TENT5D SLC44A2 GLRA3 TMEM97 ANAPC10 PLPPR3 TPM4 MYO9B
GRM8 GCDH WDR86 ZNG1E LRRC37A2 C3orf18 MARVELD2 ERCC4 TIMMDC1 EGFL8 MTHFSD CNOT1 ZNF431 PEX11B LMNB1 PTDSS1 NUP133 HDAC4 STXBP2 MYO3B SULT1C2 TCOF1 NRIP1 OLFML2A RFESD
GCH1 CRABP1 MOB3B PHF10 AP1G1 KIF20A GEM STK24 NCAPG2 SCMH1 SYS1 USP15 ISG20L2 DAG1 SLC7A5 UBE2O RNF20 ANKEF1 RUFY1 STK36 SSBP4 ERP29 MAU2 TM2D2 PREB
GFRA2 BCORL1 MYL12A LDB2 TRIM6 HGSNAT

Decreased expression (102):
BCO2 IER3IP1 BEST2 CCDC88C VWC2 GNG3 UBE2G1 NOSIP ADGRF3 DHODH ADCK5 SLC39A1 ADGRL4 VTA1 AKAP10 HEMK2 DNAH12 SLC14A1 ZBTB16 RPL35A SELENOW GTF2H4 NOP58 AGPAT3 WNT3
KBTBD11 SRSF3 DDAH2 PGK1 LMX1B GABRG1 RP1 IL22RA1 DCST2 EGFL6 KLLN SLC16A11 GABRA4 MEIKIN FABP12 OTUD6A SCRT2 PSMA8 GLRB IGFBP7 GFI1B PAG1 CNBD1 PRSS53 SYCP1
CCDC174 SLC24A5 NUTM2G CDK20 SFN SAXO5 ALX4 CARD18 NWD2 DUSP3 KDELR3 NIPSNAP3A SEH1L ASIC1 ACVR1C ANKRD7 NOL3 ABCB4 ZNG1A GTF2IRD2 CCDC43 CNNM2 TMED5 GRK3 DMKN
PIP4K2A POLR3B ADGRE2 ZNF165 CAPZA2 SH2D4A LPP GINS2 MRPS18C TLE4 DGKD CEP57 KANK1 CCDC142 PIN1 TMEM64 TMEM171 NPM1 ATP5MK SYNM PTBP2 OSBP2 PLEKHM2 VAMP5 ABITRAM
PSMC4 C10orf95
